CPC008 MCF7 24H-vu0418947-2-10.0
Homo sapiens, Enrichr library LINCS L1000 Chem Pert

Set type: genes differentially expressed after treatment with a drug or compound
Resource: https://clue.io/

Up-regulated or higher (125):
ERAL1, ZC3H7B, AASS, HAVCR1, FGA, ENSA, GRN, IL16, PPIA, ADH5, MAPRE3, MLNR, PAX4, ITGA5, ADCY2, ZXDC, GADD45B, PSMB8, APOE, ARHGAP19, TLCD3A, ZWILCH, ITGB1, EPB41L1, HNRNPA3,
CDKN2D, ING1, PPFIBP2, ETV2, CAPRIN1, NEMP1, ACVR1, PPP1R17, BRD3OS, GTF2H3, MIA2, IFT122, MBNL1, PRPF18, CLU, IQGAP1, GHR, MS4A12, PTK2B, HUS1, FAIM, LOC100499177, DTL, ZWINT, SYNGR3,
ZSCAN5A, LMO4, CFH, DTNA, RENBP, ABCA4, PTGES, KATNA1, INPP5D, ID4, CTRB2, ADAMTS8, IDUA, PPP6R1, KAT7, WASHC3, STIMATE, ARHGAP22, TENT4A, CETN1, ULK2, AMACR, OTOF, BHLHE40, CNPPD1,
EIF3M, KDM4A, ASMTL, BRAP, CEP72, ANGEL2, ITGA6, APEH, CEP164, ZSWIM1, NOX4, KIR2DS5, ATXN10, ADCYAP1, KHDRBS3, ITSN1, TANK, NCR3, MVB12B, FLJ42627, KCNJ12, CEP76, HTR3A, CDC14A, CPD,
DPYSL4, UBQLN2, NKAPD1, ZXDB, TBC1D1, CBLL1, DKFZP434A062, TCP11L1, PRY, NUP42, SHTN1, UBR7, GNL3L, HNRNPM, INF2, IFT20, PLCE1, OGFOD1, PKP3, NOP14-AS1, CEP68, NPHP4, AKT1, CALU, BIRC2

Down-regulated or lower (131):
- FOLH1 (folate hydrolase 1)
- DDX27 (DEAD-box helicase 27)
- TFDP1 (transcription factor Dp-1)
- DCP1A (decapping mRNA 1A)
- DOK4 (docking protein 4)
- FST (follistatin)
- EGFR (epidermal growth factor receptor)
- ADCY1 (adenylate cyclase 1)
- PRKACA (protein kinase cAMP-activated catalytic subunit alpha)
- DNAJC4 (DnaJ heat shock protein family (Hsp40) member C4)
- CALR (calreticulin)
- FKBP4 (FKBP prolyl isomerase 4)
- ANXA5 (annexin A5)
- ACTB (actin beta)
- CRYBB1 (crystallin beta B1)
- IL1R1 (interleukin 1 receptor type 1)
- ATP2B2 (ATPase plasma membrane Ca2+ transporting 2)
- UBE2L6 (ubiquitin conjugating enzyme E2 L6)
- CPNE3 (copine 3)
- GTF2A1 (general transcription factor IIA subunit 1)
- ARRB2 (arrestin beta 2)
- KIFBP (kinesin family binding protein)
- BAD (BCL2 associated agonist of cell death)
- ACRV1 (acrosomal vesicle protein 1)
- ASTN1 (astrotactin 1)
- EED (embryonic ectoderm development)
- FGFR2 (fibroblast growth factor receptor 2)
- ADGRB1 (adhesion G protein-coupled receptor B1)
- TGFBR2 (transforming growth factor beta receptor 2)
- ARNT (aryl hydrocarbon receptor nuclear translocator)
- DUSP3 (dual specificity phosphatase 3)
- CDKL5 (cyclin dependent kinase like 5)
- CD7 (CD7 molecule)
- ANKRD2 (ankyrin repeat domain 2)
- ALAD (aminolevulinate dehydratase)
- CD86 (CD86 molecule)
- CCDC40 (coiled-coil domain 40 molecular ruler complex subunit)
- OPLAH (5-oxoprolinase, ATP-hydrolysing)
- GUCY1A2 (guanylate cyclase 1 soluble subunit alpha 2)
- HADHB (hydroxyacyl-CoA dehydrogenase trifunctional multienzyme complex subunit beta)
- FMO2 (flavin containing dimethylaniline monoxygenase 2)
- ACOT13 (acyl-CoA thioesterase 13)
- ABHD2 (abhydrolase domain containing 2, acylglycerol lipase)
- BAHD1 (bromo adjacent homology domain containing 1)
- MSH6 (mutS homolog 6)
- CCT5 (chaperonin containing TCP1 subunit 5)
- CCT8L2 (chaperonin containing TCP1 subunit 8 like 2)
- DEGS1 (delta 4-desaturase, sphingolipid 1)
- CNOT4 (CCR4-NOT transcription complex subunit 4)
- ANXA11 (annexin A11)
- CD207 (CD207 molecule)
- ATP5MJ (ATP synthase membrane subunit j)
- NRSN2 (neurensin 2)
- FERMT2 (FERM domain containing kindlin 2)
- CD47 (CD47 molecule)
- KYAT3 (kynurenine aminotransferase 3)
- AMD1 (adenosylmethionine decarboxylase 1)
- PIP4K2B (phosphatidylinositol-5-phosphate 4-kinase type 2 beta)
- ANXA2 (annexin A2)
- AMH (anti-Mullerian hormone)
- MRPS2 (mitochondrial ribosomal protein S2)
- BAHCC1 (BAH domain and coiled-coil containing 1)
- ARMC8 (armadillo repeat containing 8)
- COASY (Coenzyme A synthase)
- MYL9 (myosin light chain 9)
- PIN1 (peptidylprolyl cis/trans isomerase, NIMA-interacting 1)
- ZMYM2 (zinc finger MYM-type containing 2)
- CCZ1 (CCZ1 vacuolar protein trafficking and biogenesis associated)
- SATB1 (SATB homeobox 1)
- H2AZ2 (H2A.Z variant histone 2)
- C6orf62 (chromosome 6 open reading frame 62)
- DAXX (death domain associated protein)
- H2AC11 (H2A clustered histone 11)
- CNIH1 (cornichon family member 1)
- ARL6IP1 (ARL6 interacting reticulophagy regulator 1)
- GFI1B (growth factor independent 1B transcriptional repressor)
- TPD52L2 (TPD52 like 2)
- GNPAT (glyceronephosphate O-acyltransferase)
- CDH18 (cadherin 18)
- ARHGEF40 (Rho guanine nucleotide exchange factor 40)
- CENPA (centromere protein A)
- RPN1 (ribophorin I)
- NOP14-AS1 (NOP14 antisense RNA 1)
- AASDHPPT (aminoadipate-semialdehyde dehydrogenase-phosphopantetheinyl transferase)
- C22orf31 (chromosome 22 open reading frame 31)
- CASP3 (caspase 3)
- KEAP1 (kelch like ECH associated protein 1)
- OXCT1 (3-oxoacid CoA-transferase 1)
- CMPK1 (cytidine/uridine monophosphate kinase 1)
- CAPNS1 (calpain small subunit 1)
- BABAM2 (BRISC and BRCA1 A complex member 2)
- ASB1 (ankyrin repeat and SOCS box containing 1)
- GPATCH3 (G-patch domain containing 3)
- MAPK13 (mitogen-activated protein kinase 13)
- CES3 (carboxylesterase 3)
- CASP10 (caspase 10)
- GPRC5B (G protein-coupled receptor class C group 5 member B)
- ACADL (acyl-CoA dehydrogenase long chain)
- ZC2HC1C (zinc finger C2HC-type containing 1C)
- AFF1 (ALF transcription elongation factor 1)
- GABRR2 (gamma-aminobutyric acid type A receptor subunit rho2)
- CHIC2 (cysteine rich hydrophobic domain 2)
- C2CD2 (C2 calcium dependent domain containing 2)
- CYP3A43 (cytochrome P450 family 3 subfamily A member 43)
- RETREG2 (reticulophagy regulator family member 2)
- ATP9A (ATPase phospholipid transporting 9A)
- ESRRA (estrogen related receptor alpha)
- SACK1E (scaffolding CK1 anchoring protein E)
- GPX7 (glutathione peroxidase 7)
- GRAMD1C (GRAM domain containing 1C)
- UBE3C (ubiquitin protein ligase E3C)
- ATP6V1D (ATPase H+ transporting V1 subunit D)
- AP3S2 (adaptor related protein complex 3 subunit sigma 2)
- LSR (lipolysis stimulated lipoprotein receptor)
- ZNF862 (zinc finger protein 862)
- MNAT1 (MNAT1 component of CDK activating kinase)
- FGF18 (fibroblast growth factor 18)
- PSME2 (proteasome activator subunit 2)
- EFCAB14 (EF-hand calcium binding domain 14)
- DKC1 (dyskerin pseudouridine synthase 1)
- GUCA2B (guanylate cyclase activator 2B)
- CCDC33 (coiled-coil domain containing 33)
- NRTN (neurturin)
- ADAM5 (ADAM metallopeptidase domain 5 (pseudogene))
- IKBKB (inhibitor of nuclear factor kappa B kinase subunit beta)
- ARL1 (ARF like GTPase 1)
- GRK3 (G protein-coupled receptor kinase 3)
- STAT5B (signal transducer and activator of transcription 5B)
- TIMM17B (translocase of inner mitochondrial membrane 17B)
- GATA3 (GATA binding protein 3)
- CCT3 (chaperonin containing TCP1 subunit 3)
